INSR KO MOUSE GSE65624 SAMPLE 1299
Mus musculus, KEA3, kinase perturbations GEO library

Content: genes that change after a single kinase is perturbed (GEO study)

Genes (332):
0610005C13Rik, Atp5mj, Aopep, Aass, Abcb4, Abcc3, Acaa2, Acadl, Aco2, Acot1, Actg1, Adam5, Adh1, Agxt, Ahcy, Ahsg, Akirin2, Alas1, Alb, Aldob, Apoa1, Apoc1, Apoc2, Apoe, Apom,
App, Atp5f1a, Atp5f1c, Atp5c1-ps, Atp5po, Atp6v0e2, Bnip3, C1qc, Tmem250, Ccl9, Cebpb, Cfhr1, Chchd10, Chordc1, Clgn, Cnn3, Cog6, Col1a2, Cox7a2, Cox7b, Cox7c, Cps1, Cpt1a, Crybb2, Cryl1, Ctsl,
Cyb5a, Cyc1, Cyp2a5, Cyp2b10, Cyp2b9, Cyp2c29, Cyp2c38, Cyp2c39, Cyp2c50, Cyp2d10, Cyp2e1, Cyp3a11, Cyp3a13, Cyp3a16, Cyp3a25, Cyp4a10, Cyp4a14, Cyp4a32, Ddit4, Dhodh, Dld, Dnaaf10, Dnpep, Dstn, Eef1a1,
Eif1, Eif3f, Eif4a2, Elovl2, Eng, Eno1b, Epn1, Errfi1, Etfa, F5, F7, Fbp1, Fbxo21, Fdx1, Fignl1, Fh1, Fmo1, Fmo3, Foxo4, Fscn1, Fth1, G6pc1, Gaa, Gabarapl1, Gch1,
Gltp, Rps18-ps6, Gm11353, Gm15772, Ftl1-ps2, Rpl27a-ps4, Gm6570, Gm9222, Gne, Gnl1, Gnmt, Got2, Gpr12, Gpr50, Gpx3, Gsk3a, Gstm1, Gstm2, Gsto1, Gstt2, Gtf2f2, H19, Hamp, Hba-ps3, Hbb-b2,
Hcn2, Hdgf, Herpud1, Hgd, Hgs, Hint1, Hk1, Hmgcs2, Hnrnpa2b1, Hpd, Hpgd, Hsd17b11, Hsp90ab1, Hspa1b, Hspa8, Hspa9, Hspd1, Hspe1, Hspg2, Hsph1, Htra2, Ica1, Idh2, Ift88, Igdcc3,
Igfbp1, Igfbp2, Immt, Inmt, Inpp4a, Itgb1, Itih2, Klk1b8, Kng1, Krt35, Krt36, Kyat3, Lats2, Lepr, Limk1, Lin9, Lmo7, LOC100503923, Lpin1, Lpin2, Lpp, Ly6c1, Mag, Mbl2, Mdh2,
Med22, Med27, Mef2d, Mfge8, Mknk2, Mpc2, Mrps18a, Mt2, MARC2, Mycl, Nav2, Ndufa7, Nnmt, Nomo1, Nr1h2, Nudt4, Oat, Ogfr, Otc, P4hb, Pabpc1, Pah, Pcdha12, Pcid2, Pck1,
Gpi1, Pigt, Pim3, Plg, Plk3, Pnpla2, Pold2, Polr1b, Polr2a, Pon1, Por, Ppp1r18, Prdx1, Psd, Ptma, Ptp4a1, Pvalb, Rack1, Rae1, Rapgef4, Rarres2, Rbfox2, Rbp4, Reln, Retreg1,
Retsat, Rgs16, Rhob, Rhoc, Rnase4, Rnf10, Rnf141, Rpl10, Rpl10a, Rpl22l1, Rpl23a, Rpl28, Rpl3, Rpl34, Rpl36, Rpl37, Rpl5, Rpl6, Rpl7, Rpl7a, Rpl8, Rplp0, Rplp1, Rps10, Rps11,
Rps13, Rps15a, Rps17, Rps2, Rps23, Rps24, Rps26, Rps27rt, Rps28, Rps3, Rps3a1, Rps5, Rps6, Rps7, Rsph1, Ruvbl1, S100a13, Scarb1, Sct, Sdhb, Sephs2, Serpina6, Sf3a2, Sgk1, Shkbp1,
Shmt2, Slc25a15, Mup1, Slc27a2, Slc27a5, Slc2a2, Slc37a4, Slc7a2, Slc9a1, Snrpb, Socs2, Sod1, Sprr2e, Sprr2g, Sprr2i, Sprr2j-ps, Stk40, Suclg1, Sult1d1, Surf4, Tagln2, Tat, Tbc1d10a, Tcn2, Tcta,
Tef, Timm13, Tln1, Prp2, Tmem205, Tmsb4x, Tpt1, Tradd, Trim43b, Trp53-ps, Tubb2a, Twist2, Txnip, Txnrd3, Ubb, Ubc, Ugt1a10, Uox, Upp2, Uqcr10, Uqcrc2, Vnn1, Wbp1, Wbp1l, Ywhag,
Ywhaz, Zbtb16, Zc3h3, Zfand6, Zfp36, Zfp94
